TUG1-ASO_G0253352_01-DEGs
Homo sapiens, Enrichr library FANTOM6 lncRNA KD DEGs

Set type: genes differentially expressed after knockdown, knockout, mutation or overexpression of the named gene
Resource: https://fantom.gsc.riken.jp/6/

Down-regulated or lower (7):
CHD1L, MCAM, TECPR1, GATD1-DT, CLIP4, UAP1L1, RN7SK
